Mitotane-5000 mg/kg in Water-Rat-Bone marrow-3d
Rattus norvegicus, Enrichr library DrugMatrix

Set type: genes differentially expressed in rat or human cells and tissues after a compound
Resource: https://ntp.niehs.nih.gov/drugmatrix/

Up-regulated or higher (309):
Cndp1, Unc119, Psmd3, Akr1a1, Fermt3, Csde1, Map4k2, Mrpl17, Ndufs7, Gdi2, Lsm8, Gda, Chd3, C1qc, Cox7a2l, Slc48a1, Kcna2, Bsg, Rheb, Prpsap2, Tmem134, Idh3g, Timm13, Canx, Hmgb2,
Nptxr, Pcsk7, Erp29, Rpl6, Il2rg, Pycard, Tmem256, Adprs, Tbca, Sars1, Rack1, Slc6a18, Rps15, Psme1, Sec22b, Ptp4a3, Atp5mc3, Pkib, Ppp1r18, Mrps23, Rpl39, Ctss, Trir, H2ax, Ccl6,
Traf3ip3, Lyz2, Hmox1, Eif4a1, Slc25a3, Pnp, Emc6, Fcna, Micos10, Rgs19, Rhoc, Mob1a, Hspe1, Glod5, Khk, RBMXRT, Orm1, Msrb1, Banf1, Ibsp, Psmc4, Ppp1cc, Cdc42, Scn4a, Acp5,
Coro1b, Parl, Ccr5, Rgr, Dnase1l3, C18h18orf32, LOC366772, Nudt16l1, Hmgn3, Lbr, Atp1b3, Psmb3, Tmem223, Pgam1, Tram1, Hck, Nap1l4, Pecr, Nedd8, Kansl2, Stmp1, Kntc1, Atp6v1c1, Fcnb, Limd2,
Dapk1, Slc7a7, Tubb5, Ghdc, Atp5pb, Kmt2b, Ppp1ca, Ctdsp1, Mgat3, Mag, Cops9, Txnip, Tor1aip1, Hspa8, Per1, Ipo7, LOC685548, Cd63, Rraga, Hnrnpf, Hipk1, Iah1, Ypel3, RT1-Da, RGD1563521,
Pnrc2, LOC100912041, Rpl10a, Lamtor1, Npc2, Inhbe, C1qb, Ifit1, Rps19, Gstp1, Cnot9, Ppa1, Gar1, Pabir1, Anapc2, Prf1, Nedd4, Dctpp1, Rnaset2, Odc1, Psmb7, Dek, Rmnd5a, Tmem176a, Pfdn1,
Prg2, Rpl12, Eif4e2, Zfp36l2, Kansl1l, Pklr, Slpi, Eif3g, Ints14, Polr2i, Fbxl5, Raly, Spc24, Cotl1, Septin2, RGD1561181, Pcmtd2, Degs1, Polr2g, Pik3cd, Ubqln4, Ostf1, Plrg1, Sft2d1, S100a4,
Hrg, Nek7, Lrba, Psma1, Map3k12, Itm2c, Rabl6, Srsf5, Taldo1, Lamp1, Gss, Tyrobp, Bloc1s2, Psmd11, Nkg7, Alox5ap, Ndufb10, Rai14, Vps36, Acta2, Psma6, Dusp2, Chd4, Tfdp1, Grn,
Cbfb, Mmp2, Fcf1, Calm2, Vcam1, Ctbp1, Sert1, Oxa1l, Gtf2b, Tgfbr1, Cmtm7, Serp1, Capn15, Katnbl1, Sparc, Plac8, Glmp, Nudt21, Ldha, Pgls, Hikeshi, Man2c1, Map2k5, Naxe, Sf3b2,
Copa, Cox5a, Puf60, Git2, Uso1, Smim14, Babam2, Adgre5, Mrpl28, Csrp1, Usp5, Arhgdib, Atp5mc2, Il16, Cnpy3, Nlgn2, Npm1, Cd37, Bms1, Tpm4, Abcb6, Slco4a1, Sae1, Smad5, Akr1b1,
Actl6a, Snx3, Sdhb, Smco4, Chst10, Usp3, Lsp1, Pgk1, Coa5, Psmb10, Slc16a1, Mbd3, P4hb, Hal, Samm50, Rfc3, Sdf2l1, Syk, Mrps24, Papss1, Ctsz, Map2k1, LOC120101643, Mrps25, Hnrnpa1,
ARD1, Hopx, Dhrs1, Arap1, Ndufb8, Aif1, Faap24, Isca1, Dohh, Pcna, Stat2, Rps10, Selenop, Ptpn7, Fech, Dynll1, Vps29, Ppp2r1b, Sh2b1, Creg1, Pold4, Cycs, Cd36, Maf1, Polr2c,
Isca2, Srgn, Mrps5, Deaf1, Sub1, Pttg1ip, Trim28, Hp, Cope

Down-regulated or lower (291):
Auh, Akap17a, Akt2, Alad, Alas2, Alox15, Als2cl, Ankrd10, Ankrd13c, Anp32e, Anxa1, Ap2m1, Arf4, Arl2bp, Arl8b, Arrb2, Atg12, Atosb, Atp2b1, Atp5f1a, Atp6ap2, Atp6v1a, B3GNT1, Baz1b, Bcas2,
Bnip3l, Bpgm, Brd7, Btg2, Bzw2, C1h9orf40, Ca2, Carhsp1, Ccna2, Ccz1, Cd2bp2, Cdc50a, Cdca4, Cdh1, Cdip1, Cdk11bl1, Cdkn2c, Cdr2, Cfap20, Chchd3, Chmp5, Churc1, Ciao2b, Cib1, Cic,
Ckap5, Cks2, Clk3, Clta, Cltc, Cnn2, Cnot10, Cnppd1, Commd8, Copb2, Cops2, Coxfa4l3, Cpeb4, Cr1l, Cs, Dhrs11, Dhx38, Diaph1, Dnajc8, Dnajc9, Dnmt1, Dync1i2, Dync1li2, Eef1b2, Eif3h,
Eif4e, Eif5, Eri1, Ewsr1, Fam117a, Fam193b, Fbxw5, Fgl2, Fmnl3, Fth1, Gata1, Gbe1, Gclm, Gins1, Glul, Gmfg, Gpnmb, Gpsm3, Gusb, Haus4, Hbs1l, HIAT1, Hk1, Hmbs, Hmgb1,
Hmgn1, Hnrnpk, Hnrnpm, Hypk, Igfbp5, Ikzf5, Immt, Imp4, Ip6k1, Irak1, Itpa, Jchain, Kat2b, Kcnn4, Kdelr2, Kel, Kmt2c, Krcc1, Lcn2, Lcp1, Lig4, LOC120102456, LOC690109, Luc7l2, Lyl1,
Lypla2, Marchf6, Mcm5, Memo1, Mier1, Mki67, Mknk1, Mmp14, Morc3, Mphosph8, Mpp1, Mrpl43, Mrps35, Msl1, Msl2, Mthfd2, Ncapd2, Ncbp1, Ndufa3, Ndufa5, Ndufb11, Ndufb7, Ndufv2, Nedd4l, Nfe2,
Nipsnap3a, Nop58, Notch2, Nptn, Npy, Nup107, Nup210, Orc6, Os9, Pacc1, Pan3, Park7, Pcbp1, Pcf11, Phf2, Pip5k1b, Pon2, Prc1, Prdx2, Prpf38b, Prpf39, Prr13, Psma2, Psmb4, Psmd2,
Psme2, Psme4, Ptcd3, Ptpn11, Ptpn6, Pts, Pum3, Qki, Racgap1, Ran, Rbbp6, Rbbp7, Rbis, Rbm10, Rbm25, Rbm3, Rbm39, Rbm8a, Rfc1, RGD1564906, Rhog, Rnpc3, Rnps1, Rpia, Rpl10,
Rpl23, Rpl32, Rps11, Rps17, Rps20, Rps3a, Rps5, Rps8, Rpsa, Rrm1, Rsad2, Rsrc2, Sdcbp, Selenoh, Serbp1, Sfpq, Slc30a9, Slc40a1, Smap2, Snrpb, Snrpel1, Snx5, Son, Spop, Sptbn1,
Srsf11, Ssb, Stard7, Stk38, Stmn1, Stradb, Stt3b, Supt16h, Syvn1, Tacc3, Tacr1, Tagln2, Tardbp, Tceal8, Tcp1, Tcp11l2, Tfrc, Tgoln2, Tm9sf1, Tmcc2, Tmed9, Tmem11, Tmem14c, Tmod1, Tmod3,
Tnfsf13, Top1, Topbp1, Tpm2, Tpt1, Trappc13, Trappc2, Trim27, Trim5, Tsc22d4, Tuba1b, Tubb4b, Txn1, Uba2, Ube2b, Ube2j2, Ubl3, Ucp2, Ufsp2, Upf3b, Uqcrh, Urod, Usp14, Usp32, Usp33,
Vdac3, Vim, Vwf, Wbp2, Wdr1, Wdr13, Xpo1, Xpo7, Ybx3, Ypel4, Ywhah, Zc3h15-ps3, Zfand6, Zfc3h1, Zfp36l1, Zfp644
